Set: CPC019 PC3 24H-BRD-K98824517-10.0
Species: Homo sapiens
Database: Enrichr library LINCS L1000 Chem Pert
Set type: genes differentially expressed after treatment with a drug or compound
Resource: https://clue.io/

Up-regulated or higher (33):
NEU2 XPNPEP2 ARID5B NR3C2 SMNDC1 NRP2 RFX1 BTN2A2 ESR1 NPR2 NOX4 CLCNKB INSL4 PLXDC1 TRPM3 KLHL35 PLSCR2 LLPH ATP1A1 NR3C1 ARHGAP22 LDB3 RFPL2 KCNC3 MLNR
UBQLN2 KCNJ12 KRIT1 MAB21L1 RAB11FIP2 ARHGAP19 SLC29A1 HDC

Down-regulated or lower (45):
- CEACAM5 (CEA cell adhesion molecule 5)
- CASP3 (caspase 3)
- HARS1 (histidyl-tRNA synthetase 1)
- PSMD2 (proteasome 26S subunit ubiquitin receptor, non-ATPase 2)
- RFC2 (replication factor C subunit 2)
- DYNC2LI1 (dynein cytoplasmic 2 light intermediate chain 1)
- ASGR2 (asialoglycoprotein receptor 2)
- ATP2B3 (ATPase plasma membrane Ca2+ transporting 3)
- NGRN (neugrin, neurite outgrowth associated)
- DSG2 (desmoglein 2)
- SCP2 (sterol carrier protein 2)
- JMJD6 (jumonji domain containing 6, arginine demethylase and lysine hydroxylase)
- CD55 (CD55 molecule (Cromer blood group))
- COPB2 (coat protein complex I subunit beta 2)
- DNAJB1 (DnaJ heat shock protein family (Hsp40) member B1)
- IQGAP1 (IQ motif containing GTPase activating protein 1)
- AGGF1 (angiogenic factor with G-patch and FHA domains 1)
- APOC4 (apolipoprotein C4)
- CCT3 (chaperonin containing TCP1 subunit 3)
- ADAMTS2 (ADAM metallopeptidase with thrombospondin type 1 motif 2)
- MAPKAPK2 (MAPK activated protein kinase 2)
- RHOV (ras homolog family member V)
- AMACR (alpha-methylacyl-CoA racemase)
- CACNB1 (calcium voltage-gated channel auxiliary subunit beta 1)
- CAT (catalase)
- ALPK3 (alpha kinase 3)
- CTR9 (CTR9 component of Paf1/RNA polymerase II complex)
- C1GALT1 (core 1 synthase, glycoprotein-N-acetylgalactosamine 3-beta-galactosyltransferase 1)
- GNAS (GNAS complex locus)
- CHN2 (chimerin 2)
- TMEM74B (transmembrane protein 74B)
- LINC01558 (long intergenic non-protein coding RNA 1558)
- CBFA2T2 (CBFA2/RUNX1 partner transcriptional co-repressor 2)
- SUPV3L1 (Suv3 like RNA helicase)
- CHST3 (carbohydrate sulfotransferase 3)
- NAXD (NAD(P)HX dehydratase)
- BNIP3L (BCL2 interacting protein 3 like)
- LINC00574 (long independently transcribed non-coding RNA 574)
- BHLHE40 (basic helix-loop-helix family member e40)
- PLS1 (plastin 1)
- CAPNS1 (calpain small subunit 1)
- ATF6 (activating transcription factor 6)
- CALM1 (calmodulin 1)
- C3 (complement C3)
- ATP6V1D (ATPase H+ transporting V1 subunit D)
